RNF19B
Homo sapiens, CM4AI KOLF21J CRISPRi Gene Perturbation Atlas, Harmonizome

Up-regulated genes (226):
S100Z, REM2, PPIP5K1, ADAMTSL2, TRADD, CYP26B1, CHST5, MS4A7, PCSK7, GOLGA8T, SOAT2, EDN2, ZC3H12C, SPDYE11, CPA1, UBQLNL, ACSM5, CLEC12A, GTSE1, DUSP12, HAS1, HES4, ZNF728, POTEJ, SLC9A6,
IL1RAPL1, HRG, ZFP57, CLEC14A, SERPINA11, LY6K, PRF1, SERAC1, GSG1L2, SMAD9, SERPINB8, ENTPD2, STYXL2, TAF9B, SERF1B, DHRS9, GREP1, FIMP1, ARHGAP15, ADRB1, EPGN, CAPN14, SOX30, CD226, UBL4A,
SERPINA12, FOXD1, PRODH2, UNC13A, NEU4, OR2AG1, FABP1, POF1B, C17orf113, MCHR1, ALYREF, HORMAD1, H2AC13, DCLK3, CIAO2B, KCNA7, GJD2, C5orf46, H3C13, ANXA2R, PRSS57, CHEK2, APOF, UBE2I, ACER1,
WFDC5, LRRC24, NTRK1, ADGB, DIABLO, C1QTNF1, HSPA12A, LRCOL1, HORMAD2, TRPV3, ANGPTL8, TM4SF1, TP53INP1, SLC26A7, CSMD1, TPBGL, IGSF11, BPIFC, DNAJC9, SSMEM1, PLCH2, MPZ, NMUR1, CEMIP, PLVAP,
AZGP1, C22orf31, NCR3, RNF151, TTC9B, ATP5PD, PRG2, FAM111B, SYNGR4, TAT, MYO7B, OOSP3, SMIM17, SLCO1C1, ANKRD34A, NRN1, ERICH6B, CAMTA1, TNFRSF19, RPUSD4, TRPM2, DVL2, GALNT9, TPD52L2, FCRL5,
TLX2, MLC1, TREML1, LETMD1, BEST3, CISD2, CHAT, MBLAC2, C8orf74, STARD6, SETD1B, POU4F3, CAPSL, MYOM2, GPR37L1, NPC1L1, LDHC, HCRT, ACTR1B, GABRA1, PLXNB3, IGFBP7, OR13G1, SLC9A2, KRABD1,
MFAP4, PECAM1, NTHL1, KLHDC8A, NOTUM, TRPV6, LRRC63, LGALS4, MYBPHL, TMIGD2, SIGLEC9, LRRN4, LAMB3, TECRL, CNTNAP1, HSPB9, TRNT1, LRRK2, BTN1A1, ODAPH, PRAP1, NRROS, SNTN, TXN, SPACA5,
SLC25A46, CCT2, ASB17, MED28, SPRR1B, SPATA31G1, UPK3A, TMEM176A, PKDREJ, GNAT1, RBMXL2, FBLN7, MAGEB17, TMPRSS5, CFAP61, GNRHR, PABPC1L2A, OSR2, PRDM7, TMEM225B, GLRB, PDE1B, GOLGA8N, TIGIT, NPAP1,
CACNG3, ZNF567, ZC3H12A, ARHGAP36, KCNK15, ESF1, SERPINB4, HPD, ASCL2, EFCAB8, DRC1, CERKL, PTGFR, GPR61, RAD9B, CDKN3, GPHRA, GPR88, COL7A1, NECAB2, ANKRD33B, NPIPA8, CCDC159, OR4D9, ZNF785,
GYPE
